Gene set: BRD-K88544581_CI 976_SW620_6.0_h_80.0_um
Species: Homo sapiens
Database: Harmonizome dataset LINCS L1000 CMAP Signatures of Differentially Expressed Genes for Small Molecules
Set type: small molecule perturbation
Association: gene-small molecule associations by differential expression of gene following small molecule perturbation
Measurement: gene expression by L1000 assay

Increased expression (27):
FAP CD55 TWIST1 LRRC15 ECM1 PXDN CRABP2 NEAT1 VEGFA CRELD2 MMP3 COL11A1 CLDN7 HEPH 1060P11.3 MMP11 LOC100272216 SARS1 POSTN COMP GAS1 SULF1 TUSC3 KIAA0753 TPBG
PLAU DENND1B

Decreased expression (29):
C3, CCL19, CDK6, CHMP4A, CHPT1, CLU, CYP4B1, DKK1, FABP7, GNAS, GPX3, HEY1, IGFBP4, ITGAE, KAZN, MGLL, NEFH, NNMT, NR2F1, NR2F2, PECAM1, PLK1, PTDSS1, RFC5, SPOCK2,
SPR, TGM2, TMX4, VWF
